Gene set: BD-15-VR68_1uM
Species: Homo sapiens
Database: Harmonizome dataset NIBR DRUG-seq U2OS MoA Box Gene Expression Profiles
Description: Dose=1uM, N-[[4-(3-methylphenyl)phenyl]methyl]-4-(1,8-naphthyridin-2-yl)butanamide, Succinate Receptor 1 (SUCNR1, GPR91) Antagonists targeting SUCNR1 (Novartis, 53358900)
Link: https://pubchem.ncbi.nlm.nih.gov/compound/53358900
Set type: drug perturbation
Association: gene-drug perturbation associations by differential expression of gene following drug perturbation
Measurement: gene expression by RNA-seq

Increased expression (3):
RNASEK, MRPL37, DNAJC8

Decreased expression (14):
- DLG5 (discs large MAGUK scaffold protein 5)
- KLC3 (kinesin light chain 3)
- DDX11 (DEAD/H-box helicase 11)
- USP24 (ubiquitin specific peptidase 24)
- DIS3L2 (DIS3 like 3'-5' exoribonuclease 2)
- TOP3B (DNA topoisomerase III beta)
- MACROD1 (mono-ADP ribosylhydrolase 1)
- GSR (glutathione-disulfide reductase)
- SGF29 (SAGA complex associated factor 29)
- DELE1 (DAP3 binding cell death enhancer 1)
- VPS26C (VPS26 endosomal protein sorting factor C)
- ABHD11 (abhydrolase domain containing 11)
- ZMAT2 (zinc finger matrin-type 2)
- L3MBTL2 (L3MBTL histone methyl-lysine binding protein 2)
